# AD-21-WS76_10uM

Organism: Homo sapiens
Source: Harmonizome dataset NIBR DRUG-seq U2OS MoA Box Gene Expression Profiles
Set type: drug perturbation
Association: gene-drug perturbation associations by differential expression of gene following drug perturbation
Measurement: gene expression by RNA-seq

Dose=10uM, 7-(4-bromo-2-fluoroanilino)-N-(cyclopropylmethoxy)-6-methyl-5-oxo-2,3-dihydro-1H-indolizine-8-carboxamide (Novartis, 53232661)

Increased expression (150):
HSPB1 KRT17 CRYAB MFAP2 ID3 SELENOM RPS9 C19orf33 MYL2 SERF2 RHOC COX7C CLU VPS28 FSTL3 TNNT1 GPC1 ATP6V0B DDAH2 GPX4 LAGE3 KRT6A HDAC5 TMC8 GUK1
C1orf198 CKB MZT2A SYNGR2 MYL9 GABARAP MDK SERPINE1 CALR MYL4 MFAP5 CD151 GNB2 FTL KRT34 CHPF ARF5 IL32 RPS11 MZT2B RHOB GRINA AGPAT2 CLTB FES
KRT81 HOMER3 KLF2 TMEM256 RBP1 GSN PDLIM7 C1QL2 ERG28 LAMTOR4 GRN BIK SELENOW MIEN1 PTP4A3 ARPC4-TTLL3 TMSB10 FKBP2 C12orf57 MVP CST1 DEPP1 DNAJB2 SSR4 MYL6
CYB5R3 S100A2 MXD4 SFTPA2 KRT14 OST4 KCNQ1 RPS5 CDKN1C BCL11B PPP1R14B SSC4D PDLIM1 COX6B1 TAGLN YIF1A NME3 RFNG RNF187 TAGLN2 TRIM29 TGFB1I1 COX8A CARHSP1 RELB
MINDY4 ANO9 MXRA8 ANTKMT GSDMD NUDT22 COX5B PTMS RAB31 PRAF2 LY6D BLOC1S1 RPLP2 CIB1 TGM1 HMG20B EDN2 SCAND1 GAPDH TMEM176B TOM1 LRRC41 SH3BGRL3 TGM4 TNFRSF9
SLC3A2 RPL28 TMEM134 ABHD12 CPA4 KRT16 ARHGAP45 EGFL7 NEURL3 MOSPD3 CLIC3 CARMIL1 CNFN NKAIN4 GADD45B REXO2 RABAC1 LRRC8A PHF24 RPL18A IGFL2 RRAS SDSL GAS6 CD81

Decreased expression (168):
MYEOV, COTL1, TGM2, ID1, IFNGR2, NDUFAF8, SNX5, RAN, EBNA1BP2, PRKRA, RPL22L1, DNAJC5, HMGA1, IPO4, ITGB5, NPM1, HNRNPAB, MCM3, NCK2, CAPN2, EID1, MT2A, MTHFD2, RANBP1, DNAJC9,
PAICS, UTP11, PCLO, YBX1, IL18, CLCC1, ST13, FHL2, CYCS, TXNL4A, PCMT1, PITHD1, YBX3, NME1, ATG3, TCP1, RASGRF1, ESCO2, HNRNPA2B1, NOP56, CAV1, TFDP1, ETV4, FJX1, NDUFAF2,
MYC, ETV5, SMURF2, KHDRBS3, PRELID1, LAYN, UQCRFS1, SIPA1L1, XPO5, COA1, CSE1L, MCM7, CENPF, DNAJA1, RRM2, HSPE1, TUBA1B, EIF2S1, TUBB4B, NSUN2, LAP3, CDK1, MFSD2B, PTK2, EIF3B,
WWC2, HSPD1, PRPF19, FAM120A, RRP15, ENOPH1, AUTS2, LSM6, TOMM5, BTN3A3, PCLAF, RAB21, COA6, AMIGO2, TRIP13, SNAPC1, FKBP14, MRPL20, LDHB, PTMA, MAGEA12, RNASE7, AZIN1, NOP58, CHMP4B,
PDSS1, DLGAP3, DDX56, CDCA5, TXNRD3, TMEM11, HDGFL3, SH3KBP1, SERBP1, TYMS, EXTL2, SSRP1, MTFMT, HMGA2, MDH1, PSMD2, SRFBP1, TRMT10C, MRPS34, TAF9, PRXL2C, RPS4X, CDKN3, CENPH, SMNDC1,
PCNA, HSP90AB1, KCNN4, MCL1, COPRS, UNC13D, SPNS1, ERN1, FXN, HNRNPU, ARPC2, ECHS1, DECR2, CNBP, SENP6, HSP90AA1, ARHGEF11, CKS1B, SRSF9, UQCC3, ANP32B, COG5, MRPS16, DNAJC11, OSBPL10,
NOL12, CCNB2, RPL12, GINS2, PPIF, LRP8, TUBB6, U2SURP, PTGES3, IFT57, HNRNPC, UBASH3B, TOP2B, TCHP, SLC25A25, PNO1, MTHFD1, ANKRD40

Link: https://pubchem.ncbi.nlm.nih.gov/compound/53232661
